# CPC018 HEPG2 6H-pifithrin- ?-10.0

Organism: Homo sapiens
Source: Enrichr library LINCS L1000 Chem Pert
Set type: genes differentially expressed after treatment with a drug or compound
Resource: https://clue.io/

Up-regulated or higher (60):
ADH5, ALDOB, ANXA2P1, ANXA2P2, ASAP2, ASRGL1, ATAD2, B9D2, BARX1, BRD3OS, C5, CASKIN2, CBLL1, CCHCR1, CCNL1, CHCHD7, CMAS, CREB1, DCAF11, DLGAP1, DNTTIP2, DTL, EDA, EIF4B, EZH2,
FBXO11, FN1, HSPH1, ISOC1, ITGA2B, KLHL26, LHX1, LOXL1, LY75, MELK, NOX4, NR3C1, POLR1HASP, PSMB10, PTK2B, RASGRP2, RBM15B, SFN, SMC1A, SYNGR3, TAOK2, ZNF821, ZNF83, ZNF839, ZNF84,
ZNF862, ZNF93, ZNHIT1, ZNRF4, ZP2, ZPBP, ZRSR2, ZSCAN12, ZZEF1, ZZZ3

Down-regulated or lower (53):
SOS2 CACNA1I AOX1 GABRR2 EFHD1 ARMH3 DAG1 HSPA1A CACNB1 CAPN9 CA4 RNH1 PPP2R5D ALDH9A1 CLEC1B CPSF7 EHMT1 CCL5 PTPRO PPIG CRYZ ANGEL2 IL13RA1 DTNA HDAC6
TCERG1 BAIAP2 ALDOA APEH CARMIL1 ECPAS FAM53B CHRNG HAVCR1 B4GALT3 ATP2B1 ARF4 HFE PROM1 NRTN SOX11 LBP KIAA0319L NRSN2 NALF2 KCTD5 ASIC2 NPRL3 RABEPK RRAGA
EXT2 HNRNPH2 ATG3
